# Balsalazide-1100 mg/kg in Water-Rat-Liver-1d

Organism: Rattus norvegicus
Source: Enrichr library DrugMatrix
Set type: genes differentially expressed in rat or human cells and tissues after a compound
Resource: https://ntp.niehs.nih.gov/drugmatrix/

Up-regulated or higher (309):
A2m, Aadac, Abcb11, Abcb6, Abcc6, Acaa1b, Acaa2, Acaca, Acadl, Acadm, Acads, Acadvl, Acsl4, Actl6a, Adi1, Afg3l2, Agxt2, Ahcy, Akr1c14, Akr1d1, Akt2, Aldh3a2, Anxa1, Apoa2, Apoa5,
Arap1, Asgr2, Aspg, Tat, Atp5mc2, Atp6ap2, Baat, Babam2, Bri3, Bsg, C13h1orf115, C3, C4bpa, Ca3, Camk1, Canx, Ccdc47, Cd302, Cdc50a, Cdo1, Cdv3l1, Cept1, Chmp5, Cisd1, Clk4,
Cmbl, Cmpk1, Col18a1, Col4a1, Copa, Cope, Cops4, Cops6, Cox7a2l, Cp, Cpn1, Cpt1a, Csad, Cxcl1, Cxcl9, Cyb5a, Cyp2a2, Cyp2c6, Cyp3a18, Cyp7a1, Ddc, Ddx1, Ddx27, Dek, Dhtkd1,
Dmgdh, Dohh, Dpyd, Dpys, Dram2, Echdc2, Eif2s1, Eif4a1, Eif5, Emc2, Enc1, Enpp2, Erlin1, Fads1, Fads2, Fcna, Fetub, Fgf9, Fkbp1a, Flna, Fmo1, Ftcd, Furin, Gadd45a, Gcgr,
Ggh, Glod5, Glul, Gpat4, Grpel1, Gsta2, Gstm1, Gstt3, Haao, Hacl1, Hadh, Hadhb, Hao2, Herpud1, Hmga2, Hmgcr, Hmox1, Hnrnpm, Hpn, Hprt1, Hrg, Hsd17b2, Hsd17b6, Hspa8, Hspe1,
Htra1, Hypk, Il6r, Ipo7, Itpa, Ivns1abp, Jade1, Junb, Kdelr1, Khk, Pnp, Klkb1, Lamp1, Ldhal1, LOC679725, Lrp1, Lrp11, Lrpap1, Lurap1l, Macroh2a1, Map3k12, Mat1a, Mat2b, Mbl1, Mfsd2a,
Mgat4b, Mgmt, Mif, Minpp1, Mpnd, Mpst, Mrpl16, Mrpl28, Mrpl9, Mrps12, Msmo1, Mtarc2, Mtss1, Myadm, Naxd, Ndufa5, Nedd4l, Nedd8, Cbfb, Nipsnap1, Nlgn2, Npc2, Nr0b2, Nr1i2, Nubp1,
Os9, Osbpl9, Pbld1, Pemt, Pfdn1, Pfdn5, Pfkfb1, Pgk1, Pgrmc1, Phb2, Pigu, Pitpnb, Pkdcc, Pkp2, Plcg1, Plrg1, Pmpca, Pnpla2, Polg2, Popdc2, Ppp1cb, Ppp1cc, Prodh2, Prps1, Psmb10,
Psmb4, Psmb7, Psmc2, Psme1, Rab11a, Rab17, Rack1, Rarres2, Rbp1, Rcl1, Reln, Resf1, RGD1561181, RGD1564906, RGD1565889, Rpl10, Rpl10a, Rpl12, Rpl23, Rpl39, Rpl6, Rps15, Rps19, Rps6, Rpsa,
RT1-Da, S100a4, S100a9, Samm50, Sar1b, Sc5d, Scp2, Sdf2l1, Sds, Sec22b, Sec23b, Selenop, Sephs2, Serp1, Serpina10, Serpina3n, Serpind1, Serping1, Sf3b2, Shmt2, Slc22a1, Slc22a18, Slc25a25, Slc27a2, Slc2a2,
Slc37a4, Slc38a2, Slc39a4, Slco2b1, Smim14, Smpd1, Sparc, Sparcl1, Spc24, Spcs3, Srsf11, Srsf3, Srsf5, Stard10, Stat3, Stmn1, Sult1e1, Tacr1, Tbca, Tcp1, Timm13, Tm9sf2, Tmed2, Tmed7, Tmed9,
Tmem14c, Tmem256, Tnfrsf9, Tns1, Tp53i13, Tprg1l, Tram1, Trir, Tsku, Tspan12, Tst, Ttn, Txndc15, Tyrobp, Uba2, Ube2b, Ube2g2, Ubqln1, Ugdh, UGT1A6, Ung, Urod, Use1, Uso1, Usp5,
Vdac2, Vkorc1, Vps36, Vtn, Wdr12, Yipf1, Zfand6, Zfp260, Zfp354a

Down-regulated or lower (291):
Abcc2, Acat1, Acox2, Acp2, Acsl1, Acss2, Acta2, Adh1c, Adhfe1, Adipor2, Adora3, Adra2b, Adtrp, Agt, Aif1, Ak3, Akr1a1, Akr7a3, Alb, Aldh6a1, Ang, Apcs, Apoa1, Apoc1, Apoe,
Araf, Arhgef19, Asgr1, Asic3, Atp5f1c, Atp5f1d, Atp5mc1, Atp5mc3, Atp5mf, Atp5pb, Atp5po, Atp6v1f, Avpr1a, Azgp1, Bach1, Banf1, Bckdhb, Bkgd, C1qb, C1qbp, C2, C4bpb, C9, Carhsp1, Cavin3,
Ccl6, Ccz1, Cd14, Cd74, Cdc42, Ces1c, Cfi, Chpt1, Cideb, Clp1, Clpx, Cltc, Clu, Copz1, Cox5a, Cox7b, Cpb2, Cr1l, Creg1, Cstb, Ctbp1, Cth, Cuta, Cxcl12, Cxxc5,
Cyp1a2, Cyp2c22, Cyp2e1, Cyp3a23-3a1, Cyp4f6, Ddx6, Dnase1l3, Dpm2, Dusp2, Dusp7, Dynll1, Dynlt3, Echs1, Eci3, Eef1b2, Eef1g, Eef2, Eif4g2, Emc3, Esd, Etfb, Ethe1, Fabp1, Fabp7, Fah,
Fbp1, Fbxo9, Fgb, Fh, Fkbp11, Fth1, G0s2, G6pc1, Gabarap, Gbe1, Gc, Gchfr, Gckr, Gclm, Gjb1, Gnmt, Gnpnat1, Gpha2, Gspt1, Gsta3, Hal, Hibadh, Hp, Hsbp1, Hspb3,
Ibsp, Idi1, Inhbe, Insig2, Isca2, Itih3, Kank1, Kcna2, Kdelr2, Kynu, Lamp2, Ldha, Lipc, Lman1, LOC120101643, LOC120102456, Lrpprc, Lypla1, Magt1, Manf, Map2k5, Mdfic, Mgat3, Mgst1, Mocs1,
Mrpl18, Mrpl27, Mrpl41, Mrpl42, Mrps35, Mrps5, Msrb1, Ndufa3, Ndufb11, Ndufb5, Ndufb7, Ndufs2, Ndufs7, Ndufv2, Nfib, Ninj1, Nit1, Nme2, Nptxr, Nrep, Nt5e, Nupr1, Oaf, Optn, Orm1,
Osgin1, Otc, Pabir1, Pacc1, Pah, Paics, Park7, Pck1, Pdia3, Pdia5, Pecr, Perp, Pex13, Pgam1, Pgap6, Pgcka1, Pigr, Pklr, Plau, Plg, Plpp3, Pmvk, Pnrc1, Pc, Pon1,
Ppp1r3c, Ppp4r3a, Prdx1, Prdx2, Prelid1, Prodh1, Prph, Psma1, Psma2, Psma4, Psma5, Psma6, Psmb2, Psmg1, Pts, Pttg1ip, Pxmp2, Qki, Rab5if, Rad23b, Ran, Rbpms2, Rcbtb2, Retsat, RGD1309362,
Rida, Rnase4, Rnf114, Rnf130, Rpl18, Rpl29, Rpl32, Rps11, Rps17, Rps20, Rps3a, Rps5, Rps8, Rrp7a, S100b, Scn4a, Sdc2, Sec11c, Secisbp2l, Serpina3c, Sert1, Slc25a30, Slc34a2, Slc40a1, Smad5,
Snrpel1, Snw1, Sod1, Spp2, St3gal6, Stac3, Sult1a1, SULT1C1, Sult2a1, Sumo3, Taldo1, Tfrc, Tgm2, Timm10b, Timm23, Tln2, Tm4sf4, Tmbim6, Tmem176a, Tmem205, Tmpo, Tnfsf12, Tpt1, Tsc22d1, Tspan31,
Tubb4b, Txn1, Ugp2, Ugt2b15, Upb1, Uqcrh, Urah, Vdac3, Vegfa, Vps25, Wbp1l, Wdr83os, Wfdc2, Ybx1, Ybx3, Zfp36l1
